Organism: Homo sapiens
Source: Enrichr library LINCS L1000 Chem Pert
Set type: genes differentially expressed after treatment with a drug or compound
Resource: https://clue.io/

Up-regulated or higher (130):
- ABAT (4-aminobutyrate aminotransferase)
- ACACB (acetyl-CoA carboxylase beta)
- ACKR3 (atypical chemokine receptor 3)
- ADH1C (alcohol dehydrogenase 1C (class I), gamma polypeptide)
- AGR2 (anterior gradient 2, protein disulphide isomerase family member)
- ALDH1A1 (aldehyde dehydrogenase 1 family member A1)
- ALDH7A1 (aldehyde dehydrogenase 7 family member A1)
- ALDOC (aldolase, fructose-bisphosphate C)
- ALOX5AP (arachidonate 5-lipoxygenase activating protein)
- AMACR (alpha-methylacyl-CoA racemase)
- ANKRD10 (ankyrin repeat domain 10)
- ANPEP (alanyl aminopeptidase, membrane)
- AOC1 (amine oxidase copper containing 1)
- AOX1 (aldehyde oxidase 1)
- ASAP3 (ArfGAP with SH3 domain, ankyrin repeat and PH domain 3)
- ATP6V0E2 (ATPase H+ transporting V0 subunit e2)
- ATP9A (ATPase phospholipid transporting 9A)
- BASP1 (brain abundant membrane attached signal protein 1)
- BDH2 (3-hydroxybutyrate dehydrogenase 2)
- BEX1 (brain expressed X-linked 1)
- BST2 (bone marrow stromal cell antigen 2)
- BTN3A2 (butyrophilin subfamily 3 member A2)
- BZW2 (basic leucine zipper and W2 domains 2)
- C1orf54 (chromosome 1 open reading frame 54)
- C2CD5 (C2 calcium dependent domain containing 5)
- C3 (complement C3)
- CAPG (capping actin protein, gelsolin like)
- CASP7 (caspase 7)
- CAT (catalase)
- CEBPA (CCAAT enhancer binding protein alpha)
- CFB (complement factor B)
- CITED2 (Cbp/p300 interacting transactivator with ED-rich tail 2)
- COBL (cordon-bleu WH2 repeat protein)
- CPS1 (carbamoyl-phosphate synthase 1)
- CREBL2 (cAMP responsive element binding protein like 2)
- CTSG (cathepsin G)
- DDAH2 (DDAH family member 2, ADMA-independent)
- DDX3Y (DEAD-box helicase 3 Y-linked)
- DDX60 (DExD/H-box helicase 60)
- DEFB1 (defensin beta 1)
- DNAJB2 (DnaJ heat shock protein family (Hsp40) member B2)
- DNAJC12 (DnaJ heat shock protein family (Hsp40) member C12)
- ECH1 (enoyl-CoA hydratase 1)
- ELF3 (E74 like ETS transcription factor 3)
- ERBB2 (erb-b2 receptor tyrosine kinase 2)
- ERBB3 (erb-b2 receptor tyrosine kinase 3)
- FHL1 (four and a half LIM domains 1)
- FSTL1 (follistatin like 1)
- FXYD3 (FXYD domain containing ion transport regulator 3)
- FZD2 (frizzled class receptor 2)
- GLRX (glutaredoxin)
- GOLM1 (golgi membrane protein 1)
- GSN (gelsolin)
- GSTA4 (glutathione S-transferase alpha 4)
- HMOX1 (heme oxygenase 1)
- HOMER2 (homer scaffold protein 2)
- IDH1 (isocitrate dehydrogenase (NADP(+)) 1)
- IGF1R (insulin like growth factor 1 receptor)
- IGFBP2 (insulin like growth factor binding protein 2)
- IMPA2 (inositol monophosphatase 2)
- INAVA (innate immunity activator)
- KAZN (kazrin, periplakin interacting protein)
- LCN2 (lipocalin 2)
- LIMA1 (LIM domain and actin binding 1)
- MAGED2 (MAGE family member D2)
- MAOA (monoamine oxidase A)
- MFAP5 (microfibril associated protein 5)
- MID1 (midline 1)
- MINDY1 (MINDY lysine 48 deubiquitinase 1)
- MSRB2 (methionine sulfoxide reductase B2)
- MT1F (metallothionein 1F)
- MTUS1 (microtubule associated scaffold protein 1)
- MVP (major vault protein)
- MXRA5 (matrix remodeling associated 5)
- NIPSNAP1 (nipsnap homolog 1)
- NREP (neuronal regeneration related protein)
- NRIP1 (nuclear receptor interacting protein 1)
- NUCB2 (nucleobindin 2)
- NUPR1 (nuclear protein 1, transcriptional regulator)
- OLFM4 (olfactomedin 4)
- OPTN (optineurin)
- PCP4 (Purkinje cell protein 4)
- PDCD4 (programmed cell death 4)
- PDZK1IP1 (PDZK1 interacting protein 1)
- PECR (peroxisomal trans-2-enoyl-CoA reductase)
- PGM1 (phosphoglucomutase 1)
- PHGDH (phosphoglycerate dehydrogenase)
- PHYH (phytanoyl-CoA 2-hydroxylase)
- PLA2G2A (phospholipase A2 group IIA)
- PLAC8 (placenta associated 8)
- PLEKHB1 (pleckstrin homology domain containing B1)
- PLPP3 (phospholipid phosphatase 3)
- PNMA2 (PNMA family member 2)
- PPIC (peptidylprolyl isomerase C)
- PROM1 (prominin 1)
- PRUNE2 (prune homolog 2 with BCH domain)
- PSMB8 (proteasome 20S subunit beta 8)
- PSPH (phosphoserine phosphatase)
- PXDN (peroxidasin)
- PYCARD (PYD and CARD domain containing)
- QPRT (quinolinate phosphoribosyltransferase)
- RAP1GAP (RAP1 GTPase activating protein)
- RARRES1 (retinoic acid receptor responder 1)
- REG1A (regenerating family member 1 alpha)
- RETREG1 (reticulophagy regulator 1)
- RGS1 (regulator of G protein signaling 1)
- RPL31 (ribosomal protein L31)
- RPS4Y1 (ribosomal protein S4 Y-linked 1)
- SELENBP1 (selenium binding protein 1)
- SEMA6A (semaphorin 6A)
- SGK1 (serum/glucocorticoid regulated kinase 1)
- SLC44A4 (solute carrier family 44 member 4)
- SLC4A4 (solute carrier family 4 member 4)
- SOX4 (SRY-box transcription factor 4)
- SPATA20 (spermatogenesis associated 20)
- SUCLG2 (succinate-CoA ligase GDP-forming subunit beta)
- SULT1A1 (sulfotransferase family 1A member 1)
- SULT1A2 (sulfotransferase family 1A member 2)
- TFF3 (trefoil factor 3)
- TMC5 (transmembrane channel like 5)
- TMEM97 (transmembrane protein 97)
- TMSB15A (thymosin beta 15A)
- TNFSF10 (TNF superfamily member 10)
- TOX3 (TOX high mobility group box family member 3)
- TSC22D3 (TSC22 domain family member 3)
- TSPAN1 (tetraspanin 1)
- VCAM1 (vascular cell adhesion molecule 1)
- WDTC1 (WD and tetratricopeptide repeats 1)
- WFDC2 (WAP four-disulfide core domain 2)
- WIPI1 (WD repeat domain, phosphoinositide interacting 1)

Down-regulated or lower (83):
ZNF395, CAV1, EIF4E, TNC, DST, TUBB2A, SLC5A6, CD59, EMP1, FOSL1, IGFBP5, MCM4, ADM, BCAT1, SLBP, SERHL2, TGFB1, SLCO4A1, RGCC, CTNNAL1, TFRC, PHLDA2, SPRY4, COL15A1, PHLDA1,
TGFBI, HSPA6, PNO1, TFAP2B, EIF4A1, SLC2A1, AREG, SLC7A5, HLA-DPA1, BTG3, PLK1, SMNDC1, COL1A2, GINS2, TCF4, STEAP3, RFC3, MALL, GPRC5A, ODC1, CXCL8, ADRM1, KMO, GPR37, PAICS,
TNFRSF12A, COL6A1, BOP1, EREG, SPRED2, XIST, GPRC5B, FSCN1, SCGB1D2, TUBB2B, RAI14, MPHOSPH6, NR1H2, BPHL, GINS1, GLS, ASPH, DKK1, SCGB2A2, EGR3, ALDOB, ANXA1, IER3, THBS1, HILPDA,
SERPINB5, HK1, AUTS2, CHAC1, DUSP6, PIP, ADORA2B, PPAT

Gene set: LJP007 HT29 24H-tivozanib-10
